Gene set: Transmembrane Receptors Encoding Genes Enriched In Astrocytes PMID25186741
Species: Homo sapiens
Database: Enrichr library HDSigDB Human 2021
Study: PMID:25186741
Set type: gene signatures collected for Huntington's disease research
Resource: https://www.hdinhd.org/

Genes (20):
ADCYAP1R1, DAG1, EDNRB, F3, FGFR1, FGFR2, FGFR3, GABBR1, GABBR2, GPR19, GRIA2, GRM3, ITGA6, NTSR2, PLXNB1, PTCH1, PTPRZ1, S1PR1, TNFRSF19, VCAM1
